Gene set: isotretinoin homo sapiens gpl571 gds3218 chdir
Species: Homo sapiens
Database: Enrichr library Drug Perturbations from GEO 2014
Study: GDS3218
Set type: genes differentially expressed after treatment with a drug or compound
Resource: http://www.ncbi.nlm.nih.gov/geo/

Up-regulated or higher (56):
S100A7, ERO1A, S100A2, SCD, NETO2, RHCG, S100A8, KRT7, IGHA2, HLA-DQA1, GALNT14, CD24, ANXA3, GCNT3, IVL, SERPINA1, ELF3, CCL2, RBP1, IGK, CYP2B7P, AREG, CALB2, CEACAM1, RARRES1,
PI3, PLAC8, CYP2B6, SERHL2, KLK13, STRA6, FAM30A, SERPINA3, SERPINB4, KLK10, FUT3, PIPOX, RPS4Y1, SERPINB3, S100P, LIPG, LTF, SAMD9, SLC12A8, NR1D1, KLK6, CRABP2, DHRS9, ATP12A, DEFB1,
SLC6A14, SEC14L2, TMPRSS4, S100A9, HSD17B2, SH3TC2

Down-regulated or lower (27):
- HBB (hemoglobin subunit beta)
- CPM (carboxypeptidase M)
- SRPX2 (sushi repeat containing protein X-linked 2)
- PDE6A (phosphodiesterase 6A)
- FAR2 (fatty acyl-CoA reductase 2)
- BEAN1 (brain expressed associated with NEDD4 1)
- C1QTNF3 (C1q and TNF related 3)
- COL5A2 (collagen type V alpha 2 chain)
- SORD (sorbitol dehydrogenase)
- H1-2 (H1.2 linker histone, cluster member)
- TCHH (trichohyalin)
- SLC16A7 (solute carrier family 16 member 7)
- MOCOS (molybdenum cofactor sulfurase)
- MFAP5 (microfibril associated protein 5)
- PLA2G7 (phospholipase A2 group VII)
- UGT2A2 (UDP glucuronosyltransferase family 2 member A2)
- PECR (peroxisomal trans-2-enoyl-CoA reductase)
- HSD3B1 (hydroxy-delta-5-steroid dehydrogenase, 3 beta- and steroid delta-isomerase 1)
- BCAT2 (branched chain amino acid transaminase 2)
- DBT (dihydrolipoamide branched chain transacylase E2)
- FA2H (fatty acid 2-hydroxylase)
- HGD (homogentisate 1,2-dioxygenase)
- ABHD5 (abhydrolase domain containing 5, lysophosphatidic acid acyltransferase)
- TF (transferrin)
- HAO2 (hydroxyacid oxidase 2)
- LYVE1 (lymphatic vessel endothelial hyaluronan receptor 1)
- MC5R (melanocortin 5 receptor)
